LJP007 HEPG2 24H-PD-0325901-1.11
Homo sapiens, Enrichr library LINCS L1000 Chem Pert

Set type: genes differentially expressed after treatment with a drug or compound
Resource: https://clue.io/

Up-regulated or higher (58):
- RFX5 (regulatory factor X5)
- AKR1C3 (aldo-keto reductase family 1 member C3)
- ANK3 (ankyrin 3)
- CCN3 (cellular communication network factor 3)
- MYO10 (myosin X)
- HMGCS1 (3-hydroxy-3-methylglutaryl-CoA synthase 1)
- GATM (glycine amidinotransferase)
- FGG (fibrinogen gamma chain)
- IMPA2 (inositol monophosphatase 2)
- TMT1A (thiol methyltransferase 1A)
- AKR1C1 (aldo-keto reductase family 1 member C1)
- LTF (lactotransferrin)
- MAPT (microtubule associated protein tau)
- CSTA (cystatin A)
- ABAT (4-aminobutyrate aminotransferase)
- FADS1 (fatty acid desaturase 1)
- ID2 (inhibitor of DNA binding 2)
- NIPSNAP1 (nipsnap homolog 1)
- PNKP (polynucleotide kinase 3'-phosphatase)
- ADCY1 (adenylate cyclase 1)
- SCPEP1 (serine carboxypeptidase 1)
- HMGCS2 (3-hydroxy-3-methylglutaryl-CoA synthase 2)
- ELP1 (elongator acetyltransferase complex subunit 1)
- DST (dystonin)
- CFB (complement factor B)
- CEBPA (CCAAT enhancer binding protein alpha)
- CA12 (carbonic anhydrase 12)
- GSTA4 (glutathione S-transferase alpha 4)
- LGALS2 (galectin 2)
- UGT2B28 (UDP glucuronosyltransferase family 2 member B28)
- KLF4 (KLF transcription factor 4)
- CLCA2 (chloride channel accessory 2)
- ERBB2 (erb-b2 receptor tyrosine kinase 2)
- C2CD5 (C2 calcium dependent domain containing 5)
- PIK3R1 (phosphoinositide-3-kinase regulatory subunit 1)
- PDLIM1 (PDZ and LIM domain 1)
- AKR1C2 (aldo-keto reductase family 1 member C2)
- WFDC2 (WAP four-disulfide core domain 2)
- APOD (apolipoprotein D)
- FGB (fibrinogen beta chain)
- SMYD3 (SET and MYND domain containing 3)
- EML3 (EMAP like 3)
- SORBS3 (sorbin and SH3 domain containing 3)
- RGS2 (regulator of G protein signaling 2)
- QPRT (quinolinate phosphoribosyltransferase)
- TPD52L1 (TPD52 like 1)
- RARRES1 (retinoic acid receptor responder 1)
- GAS1 (growth arrest specific 1)
- ALDH6A1 (aldehyde dehydrogenase 6 family member A1)
- FCGBP (Fc gamma binding protein)
- KRT14 (keratin 14)
- KRT15 (keratin 15)
- ADGRG1 (adhesion G protein-coupled receptor G1)
- PHYH (phytanoyl-CoA 2-hydroxylase)
- NNT (nicotinamide nucleotide transhydrogenase)
- HMOX1 (heme oxygenase 1)
- FOXO4 (forkhead box O4)
- S100A7 (S100 calcium binding protein A7)

Down-regulated or lower (57):
ADAM9, AMIGO2, AREG, ATF3, ATP1B1, C1orf116, CA2, CADM1, CANT1, CD24, CD52, CD9, CEMIP2, CEP57, COL10A1, CPM, DSG2, DUSP6, ENC1, EPAS1, FABP5, FHL2, GPRC5A, GUCY1A1, GYG1,
HAPLN1, HOPX, IER3, KRT18, KRT19, KRT8, LUM, LYPLA1, MAFF, ME2, MGLL, MT1G, MT1X, ODC1, PGK1, PHLDA1, PHLDA2, PNP, PTPRN2, PXDN, S100P, SDC4, SERPINB1, THBS1, TM4SF1,
TMEM70, TRIB1, TSPAN4, UGP2, UPP1, VCAN, VDAC1
